# Elf1 Reduces Ets Sensitivity GSE113485 1

Organism: Homo sapiens
Source: Enrichr library RNAseq Automatic GEO Signatures Human
Set type: genes differentially expressed between conditions of a GEO RNA-seq study

Up-regulated or higher (250):
ABCF2 ABLIM3 ABTB3 ACTR3B ADAM12 ADAM19 ADRA1D AGK AKAP12 ALDH1A3 ANGPTL4 ANO1 ANTXR2 ANXA2 ANXA3 ARFGEF3 ARHGAP25 ARHGAP29 ARHGDIB ARL4C BCL2 BCL2L1 BHLHE40 BMP6 BNIP3P4
BUD23 CACNB4 CAMK2N1 CAPN8 CCDC71L CCND1 CD59 CDC42EP2 CDCP1 CDH11 CDH13 CDH4 CDH5 CEACAM1 CEMIP CERS1 CITED4 CMTM7 CNN3 CNTNAP3B COL4A1 CPPED1 CTSC CUX2 CYP24A1
CYP27B1 CYP4X1 DAB2 DAP DFFA DKK1 DOCK4 DPYSL3 DRD2 DSCAM DUSP4 DUSP6 EEF1A2 ELFN2 ENC1 ENOX1 ERG ESM1 ETV4 ETV5 EYA2 F3 FAM107B FAM110C FAM171A1
FDFT1 FGFBP1 FHOD3 FLI1 FOSL1 FOXA2 FST GAL GPR143 GRAMD1B GRB10 GREP1 GSDMC HAS3 HBEGF HCLS1 HHIP HMGA2 HRH1 HS3ST1 HSPA8 ICAM1 IFNWP19 IGFBP3 IL1B
INA INSIG1 IRAK2 ITGA2 ITGB5 JAG1 JCAD KCNMA1 KCNN4 KHDRBS3 KIAA0040 KIAA1549L KRTAP2-3 LCN2 LETM2 LHX6 LIF LINC00431 LINC02693 LPAR1 LPXN LRIG1 LTBP1 LTBP2 LYAR
MAFF MALL MAP1B MARCHF4 MARCKSL1 MBP MCFD2 MCL1 MEST MEX3A MGLL MICAL2 MKX MLPH MMP3 MRAP2 MREG MSN MTHFD1L MVB12B NACC1 NALCN NEIL2 NEK6 NES
NFE2L3 NFIX NME1 NNMT NOG NOL6 NPTX2 NRP2 NT5E ODC1 OSBP2 PCDH7 PCOLCE2 PDIA4 PGF PHLDA1 PLAT PLEKHG4B PLK3 PMEPA1 PPARG PRDM8 PRSS3 PTGER4 PTHLH
PTPN1 PTPRG PVR RAC2 RAI14 RANBP1 RASA4CP RBM28 RFTN1 RGMB ROBO3 RPS4Y1 RPSAP52 S100A9 S1PR3 SEC14L2 SENP3-EIF4A1 SERPINB2 SERPINE2 SH2D2A SH3KBP1 SH3RF3 SH3TC2 SHISA3 SHISAL1
SHROOM3 SLC16A9 SLC20A1 SLC25A37 SLC43A3 SLCO2A1 SLIT2 SLITRK6 SMOC1 SMTN SNRPN SOX9 SPRED3 SPRY1 SPRY4 SRPX ST3GAL1 STAC STAG3 STMN3 STX10 STX1A TCF7 TFPI2 TGFA
TGFBR2 THBS1 TLR4 TM4SF1 TMEM156 TMEM171 TMEM200A TMSB4X TNFRSF10D TNFRSF11A TOMM34 TRIB2 TRIML2 TRMT1 TSPAN18 TXNDC5 UBASH3B UPP1 VEGFC VIM VSNL1 ZIC5 ZMYND8 ZNF702P ZSCAN18

Down-regulated or lower (250):
AASS, ABLIM1, AC007325.2, ACACB, ACSL1, ADAMTS1, ADD2, ADD3, ADGRL3, ADIRF, ADM, ADRB2, AKR1B10, AKR1C1, AKR1C2, AKR1C3, ALDH1A2, ALDH3B1, ALDH3B2, ALPP, ALX1, ANGPTL7, APCDD1, AQP3, ARHGEF37,
ARMCX6, ARRDC3, ARSI, ASAP3, ATF3, ATOH8, ATP2B4, BBOX1, BCL11A, BCL11B, BDKRB1, BDKRB2, BLNK, BMF, BTG2, C6orf141, CA2, CADM3, CALCOCO1, CAMK4, CASP7, CCDC80, CDA, CDHR1, CDKN1C,
CH17-472G23.4, CLCA2, CMKLR2, CNTN1, CRABP2, CRYAB, CSF1R, CSPG4, CTC-518B2.8, CXCL14, CYBRD1, CYP4F3, DAPK2, DLX3, DLX4, DSC2, DSG1, DSG3, DSP, DST, DTX4, DUOXA1, DUSP16, ECM1, EDN2,
ELF1, EPHA5, EPHB3, ERBB3, ETNK2, ETS2, FABP5, FAT2, FAXDC2, FGF11, FGFR3, FILIP1L, FOSB, FOSL2, FOXN1, FOXO6, FSTL4, FTH1, FXYD3, GABARAPL1, GGT6, GJA1, GJB2, GJB6, GLUL,
GNAO1, GPER1, GPR68, GSTA4, H1-2, HACD4, HADHB, HFE, HMGN5, HOXD10, HS3ST6, IFI27, IFI44L, IFI6, IFIT1, IGFBP5, IL1RN, IL20RB, IL6R, IMPA2, KANK4, KCNAB2, KLF5, KLK10, KLK11,
KLK5, KLK8, KRT1, KRT10, KRT16, KRT4, KRT5, LAMB2, LFNG, LMO1, LOX, LURAP1L, LY6D, LYPD6, MAF, MAFB, MATN2, MFAP5, MFSD2A, MLLT11, MPC1, MPP2, MR1, MRC2, MSLN,
MX1, MX2, MYCL, MYD88, MYH10, NECTIN4, NEURL1B, NFASC, NKPD1, NNT, NPNT, OAS1, OAS2, OAS3, OGDHL, OLFML2A, OTUD1, P2RY1, PABPC4L, PARP14, PBX1, PDCD4, PDE4DIP, PDZD2, PERP,
PIK3C2B, PIK3R1, PITX2, PKP1, PLA2G4F, PLA2R1, PLAU, PLEKHA4, POF1B, PRDM11, PRSS16, PSAPL1, PSMB9, PTPN6, RAB7B, RAET1G, RANBP9, RAPGEFL1, RHOBTB3, RIMS3, RNF128, RRM2, SALL2, SECTM1, SELENBP1,
SEMA6D, SERPINB13, SGPP2, SH3BGRL, SH3PXD2A, SHISA4, SLC16A7, SLC38A5, SLC47A2, SLC7A8, SNCG, SPARC, SPRR1B, ST6GALNAC2, STARD5, STAT2, STON1, STON2, SYNM, TACC2, TCP11L1, TENT5A, TFCP2L1, TGFBI, TGM1,
TIMP3, TINCR, TMEM255A, TMEM63C, TMPRSS13, TMT1A, TNFSF10, TNS1, TP53INP2, TP63, TP73, TRAM2, TXNIP, UNC5B, UPK3B, UPK3BL1, VANGL2, VAV3, VPS35L, WNT10A, ZBTB16, ZFP42, ZNF185, ZNF711, ZNF750

Study: GSE113485
